# alpha-estradiol-6930

Organism: Homo sapiens
Source: Harmonizome dataset CMAP Signatures of Differentially Expressed Genes for Small Molecules
Set type: small molecule perturbation
Association: gene-small molecule associations by differential expression of gene following small molecule perturbation
Measurement: gene expression by microarray

Increased expression (96):
DNPEP ABHD6 MAOA SIN3B AKR7A3 MTCP1 ZNF407 TDRD1 TGFB1I1 YLPM1 UNC93B1 LRRC23 CPT1A LAMB3 OR7E47P LRFN3 MATK DCAF11 RAB2A CEP68 LIME1 NEDD9 EAF2 TLE4 CCN1
TMEM63A SOX9 IL15RA TAT H6PD PHLDA1 USP5 MYBPC2 RTEL1 SLC35A2 KREMEN2 BGN ENTPD5 GRK6 ICOS CRYGC SRD5A3 LOC100127972 PDE4DIP MAP3K2 ARNT ZSCAN26 CLN6 MPZL1 BLVRA
MMP16 EGR3 AHI1 SIX3 MTRF1L GTF2A1 VLDLR ENPEP MRTFA SIPA1L3 ANKRD40 PPP2R3A HDAC11 SLN CRYBG3 MFN2 LOC100129648 COL5A1 XRCC6 WDR62 DVL3 ORAI2 IGLJ3 MTNAP1 MRPS14
SMG7-AS1 ADCK2 HFE TWF1 C2orf72 SPOCK3 CDK13 APBA2 DHODH NKX3-2 HDAC4 ARHGDIG SLC36A1 DNAJC8 MEIS1 ATP6V0A1 H2AC4 MAP3K8 CACNA1D GGT1 RP2

Decreased expression (97):
BCOR, ALDH1A3, CAPN15, GPR87, CRADD, CBLL1, RANGRF, C17orf75, PRKX, PCBP4, NBAS, C10orf88, NECTIN2, KIAA0894, SLC2A6, POTEKP, RAD54L2, KATNBL1, HSPA4L, SALL2, MAST3, TMEM131L, RPH3AL, ZC3H12A, ZMAT5,
SLC35F6, PACS1, TIMM50, PDZRN3, ZNF180, ZDHHC24, ZNF816, ZNF268, KLHL2, EVPL, SMPD2, BPGM, FOXO1, USP36, VWA1, CHKB, PODXL2, FDXR, NHEJ1, HOXC13, ZNF205, AGBL5, PIM2, WDR44, PTDSS2,
H2AC11, CILK1, ZNF767P, LGALS3BP, AKR1C3, JMJD1C, PTPRU, ADRA2C, COCH, TMA16, PRODH, MAGEF1, AEN, MINDY3, P2RY2, PRR3, PARP16, ZNF778, CNNM4, ASAP1, IRF2BP1, BBC3, RNF31, ZNF654, STAG3,
LY6D, TSSC4, SUN2, CLK1, SCAMP3, FGD6, SLC12A9, MORC3, RBM41, CGREF1, DIP2A, IFT22, ZNF219, TMOD3, HECTD4, ZBTB39, REPS2, ZNF675, TEDC2, ZNF184, GLCE, METTL16
